resveratrol DB02709 human GSE41168 sample 3495
Homo sapiens, Enrichr library Drug Perturbations from GEO

Study: GSE41168
Set type: genes differentially expressed after treatment with a drug or compound
Resource: http://www.ncbi.nlm.nih.gov/geo/

Up-regulated or higher (287):
TRHDE-AS1 LOC100996263 PDGFRB SLC7A5P1 CCDC80 HIGD1B NLRC3 AKAP19 TMEM254-AS1 PRUNE2 LOC101929406 COL4A2 FJX1 RBM38 MAP4K2 THOP1 EPDR1 ECM1 LINC01347 BSN-DT GPIHBP1 DMBT1 NAPA-AS1 ART5 RERG
SLC22A24 KIR2DS4 GSTM2 ALPL ZNF267 DCST1 PAX9 TFF3 HAPLN4 SLC66A1LP ZNF136 OGN COL6A2 LOC728613 FAT2 G6PD PCDHA6 KRT14 TMEM190 AMY2B LOC339978 SLC38A3 DLL4 LOC283728 TBC1D3H
H19 COL1A2 DOLPP1 SEL1L2 CTTNBP2 SERPINI1 IRX1 PF4V1 NHS PRAMEF1 DSPP VLDLR-AS1 SULT1A2 LOC100287529 LOC100130456 FGF10 TENT5B LOC101927027 GRM4 CERCAM MOGAT1 SPACDR RETSAT AAAS LOC100510093
PRSS40A CALCOCO1 CARMN MS4A6E ZSWIM8-AS1 NAPSA HILPDA MYOC ZNF23 DKFZP586B0319 IL32 LNP1 CEBPA CYP4B1 DUSP4 SCN4A NPY5R TUBB1 DTX1 FSTL1 HBE1 DHRS11 SPX COL6A3 LOC101929657
GDF10 CHST7 CMTM5 GGH LPIN1 PRKCD GP1BA GRHL2 GZMH FAM162B CPE GSTM1 SUSD1 IGSF10 JMJD7 IL21R-AS1 APOBEC3G P2RX5 PSPH FMOD WDR24 PKN1 CASP7 EHBP1L1 SFRP4
WFDC12 TACR2 COL5A2 OLFML2B PIP4P1 UBE2C PCSK1 BCHE RGS18 LRP1B ADM2 TNFAIP6 MAP2K6 EPHA4 LOC100510649 PXK CYP4F12 MED22 COL6A6 PTOV1-AS1 IDO1 PENK MIR30C2 PROZ BCL6
SUCNR1 SLC26A4 RARRES1 HECW2 CRHBP PEG10 OR7A5 PCAT7 KANSL1 PHETA2 BBOX1 CEP19 CFAP184 SERPINA5 COL1A1 LNX2 CSPG4P5 THSD1P1 SMAD7 SOX11 MFAP2 LIAT1 KATNIP PLPP3 LINC00540
AMIGO2 ZBTB16 FKBP5 NTM RASSF10 LUM C19orf12 PNPLA3 NBPF20 EYA4 FLJ45482 NPAP1 NMUR1 TRBV27 TUFT1 KEL LINC00639 TEKTL1 FADS2 OR12D2 COL4A1 FNDC1 REG1CP MRGPRF BEX4
MINDY4 GPA33 FLJ30901 PHGDH SMOC1 IGF2 IGSF6 SPON1 PNMA8B C8orf34 LOC101927021 SKA3 DDR2 MIR503 DKFZP434J0226 H3C10 TRHDE COL15A1 LOC100510495 NID2 MFAP4 TNFRSF4 RTP4 ARHGAP5-AS1 MLH3
LOC100506831 RPL13P5 NNAT LOC101929064 XXYLT1 LHCGR LHB TNNI3K MXRA5 TLR1 LOC646870 SERPINB9P1 MMP27 MAP3K7CL LINC00494 CA2 BMPER LINC01504 CTHRC1 IGF1 MAL2 ATAD5 ATOH1 IRX5 CHMP4C
LOC100272216 LCN1 LINC01305 MAP1B FADS1 FOXO3B PTP4A3 SSUH2 H2BC10 ENC1 NAP1L2 THBS4 LOC100506395 TOB1 LOC100290278 LINC00839 CFAP206 LRRC4C SYP FMO2 IFI44L MMP1 LOC100996345 PRDM14 GALR3
LOC100507281 VN1R1 CA3 GLIS2 LOC100505656 ALDH1A1 NYAP1 PAX8-AS1 IDO2 SGPP1 ACP4 CHAC1

Down-regulated or lower (312):
WDR86, SLC27A2, PUS3, KCTD12, LINC02381, GOLM1, RADIL, CSN1S1, THNSL2, LOC652993, LOC728903, RARA-AS1, RPL23AP82, DEPP1, INAVA, UTP14A, LGMN, LOC100508426, TOE1, PIK3R3, LOC729887, REG3G, PHYHIP, MAMDC2, SOX17,
DDX23, KIF4A, VSIG4, NRK, ACTA1, LOC286009, RAMP3, MIF-AS1, ACTR3B, INAFM2, DEFB1, PCBD1, SPECC1L, SPINK7, NT5E, LOC100289361, RFX2, ZNF34, LOC100506591, ALDH1A3, CDR1, CXCL11, LOC100288968, UBD, CSAG3,
NUDT16L1, ADRA2C, ADGRG7, F3, RBM20, NXN, MAB21L1, FOS, ST6GALNAC1, CCL18, CCL19, CR1L, KNSTRN, PPBP, CBR3, HAUS7, TMEM38B, UGT2B4, ARRDC2, HPGDS, COBL, RGS7BP, CCDC167, ZNF767P, RIMS2,
PLVAP, RP9, SCO2, DIRC3, APOL6, GYS2, LOC100132735, TNFRSF13B, LOC100287572, SAA4, SGK1, LOC100505554, CLDN5, WNT10B, FLJ00290, SULF1, TTYH1, KIF21A, RCAN2, DYNLRB2, KCND3, LAMA5-AS1, HBG2, NCF4, NGF,
TYROBP, TPRN, POGLUT1, MICA, IRF8, LOC100130468, ENDOD1, GPAT3, CLSTN2, RPS11, GZMB, CD163, FOSB, IER3, VCAM1, SMOC2, SH2D4A, ASRGL1, PRXL2B, OSR2, SNAP91, LOC729088, S100A8, CLEC4E, MT1M,
GBP2, NTAQ1, LOC100132884, HTR2B, KLHDC7A, INMT, FAM110D, CCT6B, DKFZP564C152, SSC5D, SPI1, P2RY8, LRCH2, ABCC2, LOC100505614, PRRT3, PLA1A, TMCC3, ERAP2, POPDC3, TMEM154, PLA2G2A, F13A1, EN1, SAA2,
ABCA17P, ACYP1, FMO3, MIX23, PHACTR3, CKM, HBA1, TMEM238, SIK1, TTC7B, ANKRD39, LOC100505730, ZNF593, GRAMD2B, LRRC1, PLBD2, ST6GALNAC2, SNHG9, PRC1, PCDH19, THSD7A, LOC643733, ZNF204P, LINC01560, LOC257396,
TXN, C10orf143, PINX1, ZNF415, RPUSD4, CXCL10, FCER1G, CCDC106, LILRB5, CISD3, MAP3K8, LOC100506047, PPP1R14A, HCP5, ID2B, ADM5, TSLP, PDK4, LOC100505666, VAMP8, C1QA, SCCPDH, ABCG1, CDC37L1, CD14,
FLJ36848, KLF4, RASA4, MMP12, CFB, SLC7A5P2, LOC100505497, CP, LOC101928837, ADA2, EMX2, LOC286177, PTH1R, NNMT, TCIRG1, ADAMTS18, PEG3, PAXX, EPB42, IL10RA, LOC284112, ZNF439, MCUB, FAM241B, LOC100134317,
TNFRSF11B, C1QB, COTL1, MIR155HG, MID1IP1, VIT, LOC100289641, WDR46, PLCB4, UBE2QL1, TSIX, LOC100288092, LOH12CR2, LHX6, MAP1LC3C, GATA6, GSTT1, CPVL, ADRA2B, LOC100288911, C1QC, ITGB3BP, OCIAD2, ZDHHC2, HOXA11,
AOPEP, LYVE1, ACKR1, CEMIP2, S100A12, SLC25A38, TMEM98, GCNT3, APOLD1, TMOD1, RIPK3, ADAMTS3, HP, LOC728730, VNN2, LOC100507316, ZMYND12, GNA15, NOC3L, C11orf52, HRCT1, CLDN11, TPPP3, CCBE1, RNASEH2C,
LOC283683, HMGA1P4, LOC100509558, CSTA, BST1, CCDC43, ENDOG, RPP21, FHL2, LOC100289026, HBB, TF, SLC2A8, CHI3L2, BTLA, RABGGTA, VHRT, EGR1, HYAL1, LOC285074, PLAAT1, PITX2, NMRAL1, HPR, RIOX1,
OSR1, XAGE3, IGHG2, MYEOV, NOSTRIN, NUDT15, S100A9, ZRSR2P1, SWI5, LOC100506816, CLEC4A, PLTP
